# HSPA1A transgene (uninfected 5 days post infection) mouse GSE42264 sample 3050

Organism: Mus musculus
Source: Enrichr library Gene Perturbations from GEO
Set type: genes differentially expressed after knockdown, knockout, mutation or overexpression of the named gene
Resource: http://www.ncbi.nlm.nih.gov/geo/

Up-regulated or higher (368):
0710001D07Rik, 1500004A13Rik, 3110070M22Rik, 4930429B21Rik, 4930503L19Rik, 5330406M23Rik, 8430429K09Rik, 9330121K16Rik, 9530056K15Rik, 9630013A20Rik, A430108G06Rik, A530083I20Rik, A730073F16RIK, A830091E24, Abcd2, Abcg1, Abhd3, Abi3bp, Adra1b, AI314604, Aif1, Ankrd33b, Ankrd63, Ap1b1, Arl2bp,
Asb11, Atoh1, AU041480, Avpi1, AW112010, BB283564, BC026600, Bco2, Brinp1, C030013G03Rik, C1qa, C1qb, C1qc, C4b, Ca4, Ca7, Ca8, Hpca, Cacnb4, Cacng3, Cacng5, Calb2, Camk2a, Camk2n1, Camta2,
Cap2, Capsl, Cartpt, Cbx6, Ccdc157, Ccdc85b, Cckbr, Ccl8, Ccm2, Ccsap, Cd38, Cd74, Cdhr1, Cela1, Cend1, Chchd10, Chrm4, Cldn11, Clec4a3, Clec7a, Cmtm5, Cnksr3, Cnpy1, Coro6, Cpne6,
Cracdl, Cryba4, Csf1r, Ctss, Cx3cl1, Cx3cr1, Cyth4, Dbp, Ddx3y, Dio2, Dlgap2, Dlgap3, Dap3, Dnm1, Doc2g, Dusp14, Dusp18, E330034G19Rik, Efhd1, Egr1, Egr3, Egr4, Eif2s3y, Eno4, Enpp6, Eomes,
Hlf, Ephx4, Epop, Erdr1x, Ermardl1, Exph5, Extl1, Fa2h, Fam107a, Fam20a, Fbxw7, Fcer1g, Fcgr1, Fcgr3, Fcrl2, Fezf1, Flywch2, Fndc5, Fos, Fosb, Frzb, G530011O06Rik, Gabra4, Gbx2, Gdf9,
Gfap, Gli2, Glo1, Gm13446, Gm13889, Gm15417, Gm15867, GM19550, Gm3579, Gm4988, Gm9790, Got1, Gpc2, Gpld1, Gpr15lg, Gpr37l1, Gpr6, Gpr83, Gpr88, Gprc5b, Grin1, Grin2c, Gsta4, H2-Aa, H2-Ea,
H2-K1, H2-Ob, H2-Q5, H2ac18, H2bc13, H2bc22, H2bc4, H3c15, Hapln1, Hexb, Hfe, Hhatl, Hpcal4, Hrh3, Hsd11b1, Hsd17b8, Hspa2, Hspa4l, Htra1, Icam5, Ier5, Ifi205, Ifi27, Il12a, Il33,
Il34, Il4, Ildr2, Inf2, Inka2, Iqsec2, Irak2, Islr, Itgam, Itih3, Itpka, Junb, Kcna1, Kcnab2, Kcnf1, Kcnh3, Kcnj10, Kcnj4, Kcnj9, Kcnk6, Kctd16, Kdm5d, Klf9, Klhl30, Klhl41,
Krt12, Krt20, Lair1, Lamp5, Laptm4b, Lars2, Lct, Lgi3, Limk2, LOC100505173, LOC552873, Lst1, Ltc4s, Ly86, Lynx1, Mael, Mageb16, Map2k1, Mas1, Matk, Matn4, Medag, Mgl2, Mid1, Mir22hg,
Mitf, Mndal, Mobp, Mog, Ms4a15, Msh5, Mag, Mtfp1, Myoc, Nab2, Nat8l, Ncdn, Nefm, Nkx3-1, Nmb, Arc, Noxo1, Nppa, Cnp, Nptx1, Npy2r, Nr3c2, Nrip3, Nrsn1, Nsmf,
Ntsr2, Otop2, Ovol2, P2ry12, P2ry6, Pacrg, Pacsin1, Pacsin2, Pamr1, Pcbp3, Pcnx2, Pcp2, Pcp4l1, Pcsk1n, Pdyn, Penk, Pgam2, Phkg1, Phyhip, Pld4, Plekha2, Pllp, Plp1, Plxnb3, Poli,
Pon3, Ppm1j, Ppp1r1b, Mbp, Prkcg, Prss41, Ptgs1, Ptprn, Rab26, Rapgefl1, Rasd2, Rasgrf1, Rasgrp1, Retnla, Rgs14, Rhbdl3, Rian, Riiad1, Rin1, Cck, Rnase2a, Rprml, Rspo1, S100a10, S100a13,
S100a16, S100a3, S100a6, S100b, Scn2b, Scn4b, Scnm1, Sdc4, Selplg, Septin4, Sf3a1, Sgpp2, Shisa3, Sirpa, Slc14a1, Slc15a3, Slc17a7, Slc1a2, Slc22a21, Slc22a4, Slc26a4, Slc30a3, Slc35d3, Nat2, Slc39a12,
Slc7a10, Slco1a4, Smim45, Snapin, Snph, Sowaha, Sp8, Spata2l, Sptssb, St8sia5, Stard6, Strip2, Susd1, Synpr, Sytl2, Tac2, Tafa3, Tbx21, Tesc, Th, Thy1, Tm6sf1, Tmem114, Tmem119, Tmem267,
Tmem278, Tmod1, Tns3, Tppp, Tuba4a, Tyrobp, Ugt8a, Umodl1, Uqcr10, Uty, Was, Wnt2, Xlr3b, Ypel2, Zfp365, Zic1, Zic2

Down-regulated or lower (232):
Dubr, Irx1, D15Wsu126e, Crnde, Fgfbp3, Tert, B3gnt5, Sfrp1, Tmem120a, Map4k1, Ntsr1, Cfap53, Gsdmcl1, Zfhx4, 1110015O18Rik, LOC552904, Gpr161, Slc18a2, Hmgb1l, Zbtb12, Stk32b, Igf2bp2, Speer5-ps1, Mical1, Asxl3,
Ldb2, Dact1, Nkd2, Mmp11, Duxbl1, Nipsnap3b, Foxa1, Irx2, Rbm46, Spsb3, Ttc28, Pafah1b3, Isg15, Kdm2b, GM19346, Mex3a, Zfp873, St8sia4, Zc3hav1l, 5730478J17Rik, Vash2, Idh1, Zfp81, Armcx6, 4733401A01Rik,
Slc27a3, Xist, Peg10, Ern2, Amdhd2, Nxph2, Csrp2, Rnf185, H19, Cldn23, Crlf1, Tfap2b, 4930578M01Rik, Snx8, Ldoc1, Tmem177, Sdc1, Fam131c, Efcab9, Tes, Tmod4, 4930540M05Rik, Pcdha10, Has2, 6720407P12Rik,
Atat1, H2-T23, Nfil3, Tnc, Lhx1os, Tuft1, AI605517, Fchsd1, Gask1b, H2-Q2, B3gnt7, Gm2897, Lmo4, Ppil1, Micall2, Lrrc75b, Ndrg1, Rps4l, Hook2, Rnf152, Eme2, Gprin2, Fat4, Draxin, Prg4,
St8sia2, Telo2, Bend5, Vit, Crabp1, Has3, Nlrc5, Gdnf, Sbk1, GM19888, Vps52, Fbn2, Mab21l2, Zfp229, Akr1c19, Ntf3, BC023969, Nans, Tcf7l2, Dbndd1, Irx3, Triobp, Rgmb, Slc6a3, Satb2,
B3galt4, Lmnb1, Gmip, Nfe2l3, Zfp57, Svbp, Chdh, Mdc1, Cd24a, Nckap5, 9330159F19Rik, Pax7, Srgap1, 9430064K01Rik, Tab3, Cav1, Bzw2, Sla, Pi4kb, Cdkn1c, C630004L07Rik, Sh2b2, Marchf1, Jpt1, Tcte2,
AV099323, Rlbp1, Ahrr, 4922502B01Rik, Nipsnap1, Pcdha11, Trim67, Igsf3, Clec3b, AA388235, A730034C02, A730054J21Rik, Gins4, AI428301, Ddah2, Sh3bp2, D1Ertd564e, 5330434G04Rik, Lancl3, Akap12, Jpt2, Mob3a, Ago4, Irx5, Dok4,
Gm19521, Ltb, Dpysl5, BC100530, Rnf8, Prnd, H2-T22, Rgl2, Lpar2, 5730507C01Rik, C78115, Dcx, Klhl28, 2900027M19Rik, F630007L15Rik, Sfi1, Pitx2, Scube3, Sstr1, Pcgf2, Gvin1, Tnip1, Arb2a, Ppp2r3a, Tmem140,
H2-T24, Syce2, Scn9a, Casp3, 2610028L16Rik, Zbtb41, AY512938, Tmtc4, Zfp711, Slc6a20a, Sik1, BC051142, Kcnmb2, Gon4l, Zfta, Aldh1l2, Thbs3, P2rx2, Plac9, Caskin1, Dctd, Arrdc4, Adgrg2, Ppip5k2, Pla2g3,
C87926, Tmem254, Nynrin, 4833414E09Rik, Mad2l2, Bach2, Sox11

Study: GSE42264
